Organism: Homo sapiens
Source: Enrichr library RNAseq Automatic GEO Signatures Human
Set type: genes differentially expressed between conditions of a GEO RNA-seq study

Up-regulated or higher (250):
ABT1, AGAP2, AK6, ANKRD11, ANKRD17, AP5B1, AP5Z1, APC2, ARHGAP18, ARHGEF39, ARID2, ARID3A, ARL11, ARL13B, ASPM, ASXL2, ATAD5, ATG4D, ATRIP, BANP, BARD1, BAZ1A, BFAR, BICRAL, BLOC1S4,
BMP8B, BRCA1, BRD3, BTBD7, C1orf56, C1orf74, C9orf40, CASP8AP2, CBL, CCDC18, CDC27, CDC6, CDT1, CEBPA, CEP85, CHAF1A, CHTOP, CHURC1, CLCN3, CPT2, CREB1, CREBZF, CRK, CTDP1, DCAF10,
DENND4A, DNAAF10, DND1, DSN1, DTWD1, DUSP3, EBAG9, EDEM3, EHD4, ERICH1, EXO1, EXO5, EXOSC2, EXOSC3, FBXO28, FCGR1A, FLI1, FOXP2, FRY, FSAF1, GALNT4, GATAD1, GATAD2B, GEN1, GFOD3P,
GOPC, GPANK1, GPATCH4, GTF2H1, H4C15, HAUS6, HDDC3, HIVEP3, HMGXB4, HNRNPDL, HRH1, HSD17B1, IBTK, IFFO1, IKZF1, IL17RA, INTS7, IRAK4, ISG20L2, JAGN1, JMJD4, KAT14, KCNE3, KCTD20, KCTD3,
KDM4A, KIF14, KLF7, KLHL42, KLHL8, KRCC1, KRIT1, LAIR1, LARP4B, LCP2, LRIF1, LRP8, LRRC8D, LYST, MARCHF3, MAU2, MAVS, MBP, MED8, MEF2C, METTL1, MIEF1, MND1, MON1B, MORC2,
MR1, MRPL17, MTHFR, MTRFR, MYB, NCAPH, NDUFV3, NFIC, NFKBIE, NFX1, NKX6-2, NPAT, NR1I3, NSD1, NSRP1, NUDCD3, NUFIP2, OARD1, OSBPL5, PCF11, PGRMC2, PHF20, PHF23, POLA2, POLD3,
POLQ, POLR1A, POU2F2, PPAN, PPP1R10, PPP1R3G, PRIM1, PRR14L, PTER, PTPN9, PUS1, RAB24, RAB3GAP2, RASSF4, RBBP6, RBM15B, RBM34, REXO4, RFT1, RHNO1, RIMBP3C, RNF146, RP11-124L9.2, RPP14, RPUSD2,
RSF1, RSPH9, RUBCN, RUBCNL, RUMY1, RUNX1, SATB1, SETDB2, SETX, SGK3, SGO1, SLC17A5, SLC25A11, SLC33A1, SLC35B4, SMG9, SOS1, SPDL1, SPECC1L, SPEN, SPRYD7, SRGAP2B, ST3GAL1, STXBP5, SURF6,
SYNRG, SYS1, TADA2A, TAOK3, TASOR, TCEAL8, TEDC1, TEX30, TFCP2, THAP7, THG1L, THUMPD3, TIFAB, TIMM22, TIMM9, TMEM140, TMEM267, TNRC6C, TOPBP1, TRIM13, TRIM27, TRIM38, TRIM56, TRIP11, TRMT10C,
TRMT1L, UBE2V2, UBL4A, UMPS, UTP14C, UTP3, VIL1, VPS72, WAC, WDHD1, WDR33, WDR91, WIPF1, ZBTB7A, ZC3H13, ZFP69, ZKSCAN1, ZKSCAN5, ZMYND8, ZNF195, ZNF438, ZNF576, ZNF740, ZNF75A, ZNF791

Down-regulated or lower (250):
ACSL3, ACTB, AGPS, AHNAK, AHR, AL928654.7, ALDH9A1, AMD1, AMD1P4, AMFR, ANKRD30BL, AP000769.1, APMAP, AQP3, ARGLU1, ARL6IP1, ARPP19, ARRDC3, ASAH1, ASCC3, ATP1B1, ATP2B1, ATP6V0B, ATP6V0C, AXL,
B3GALNT2, B3GNT2, BACH1, BCL2L11, BCLAF1, BRD2, BTG1, C11orf96, CALM1, CAPZA2, CCDC6, CCNL1, CCNL2, CCNT2, CDC40, CDC42, CDC5L, CDCA7, CENPC, CENPL, CENPU, CHD6, CHRNA1, CLK1, CPSF6,
CRYBB2P1, CSKMT, CWF19L2, CYP3A43, DDX39B, DDX6, DERL1, DGKZ, DIPK2A, DNAJC1, DNAJC3, ELOVL1, EPC2, FAM117B, FBXO33, FHDC1, FNDC3A, FOS, FTL, FXR1, FYTTD1, G3BP2, GM2A, GNA13, GXYLT1,
H2BC9, H4C3, HEXIM1, HHEX, HIPK3, HNRNPU, HOXA10, HOXA9, ID2, IER2, IER3, IER3IP1, IER5, IER5L, INTS10, IQGAP1, IST1, JADE1, JUN, KATNIP, KIF22, KITLG, KLF6, LENG9, LMNB2,
LUC7L3, LYSMD2, MACIR, MACROD2, MAFB, MAP1LC3B, MAP3K2, MARCHF2, MARCHF5, MED4, METAP1, MICAL3, MLLT1, MORF4L1, MPC2, MPIG6B, MRPL44, MSL2, MT-CO2, MTCO1P12, MTMR11, MVB12B, MXD1, MYLIP, NADK,
NDFIP2, NDUFS6, NET1, NFYA, NME2, NME7, NOP56, NOTCH2NLA, NPIPA1, OAT, OSER1, PANX1, PAPOLA, PAXBP1, PDZD8, PEBP1, PHLDA2, PLEKHG5, PLK2, PML, PNISR, POC1B-GALNT4, POLR1F, POLR2F, POMT2,
PPARG, PPP1R2, PRDM2, PRDX6, PRKAA1, PRKAB2, PRRT2, PSAP, PSPC1, PTP4A2, PTPRJ, RAB11FIP1, RAB14, RAB26, RAD21, RBM12, RBM18, RBM33, RDX, RHEB, RLF, RND3, RNF145, RNF168, RNF223,
RP11-102M11.1, RP11-449H3.3, RPL11, RPL36, RPS10-NUDT3, RPS15, RPS4Y1, RPS5, RSRP1, RTN4, RWDD1, RYBP, RYK, SAT1, SCARB2, SCD, SDHA, SERTAD1, SERTAD2, SFT2D3, SIN3A, SINHCAF, SIRAL2, SIVA1, SLC16A1,
SLC25A36, SLC71A3P, SMG1P3, SMG1P5, SMIM13, SMURF1, SNRPC, SOCS6, SOX4, SPNS1, SREBF2, SRGAP2, SRRM2, SRRT, ST8SIA5, STK17A, STX6, SUCO, SUSD6, TAF5L, TAF9, TCTN1, TFAM, TGFBRAP1, TLE4,
TMED10, TMEM179B, TMSB10, TOLLIP, TOMM20, TOMM5, TRA2B, TRAPPC10, TSLIG3B, TXNIP, UHRF2, USP33, WDR5, YKT6, YWHAQ, YY1, ZBTB10, ZDHHC20, ZEB2, ZHX1, ZMAT3, ZNF382, ZNF503, ZNF695, ZNF787

Gene set: Quant-Seq Usages Caused Cdk13 GSE141376 1
Study: GSE141376
